PARK7 KD human GSE5519 sample 1132
Homo sapiens, Enrichr library Gene Perturbations from GEO

Study: GSE5519
Set type: genes differentially expressed after knockdown, knockout, mutation or overexpression of the named gene
Resource: http://www.ncbi.nlm.nih.gov/geo/

Up-regulated or higher (308):
RPL23A UBE2M NDUFB6 ARF4 EIF3E RHOC SELENOF FTL YBX3 ATP5MG COX7A2L GABARAP TMEM126B NDUFS3 DAD1 MDH1 AKR1B1 COMMD8 MAPK6 TMEM59 EMG1 MED21 UBC C11orf58 SSR1
MXI1 ATP5MF C19orf53 TIMP1 COA3 SNX3 NELFE PRDX4 GDE1 CPOX HSPA9 DYNC1H1 ATP5PB MAPRE1 MRPL15 MAT2A PTMAP5 ATP1A1 MYC KDELR1 COX7A2 ZNF207 G0S2 NACA TMSB4X
GET1 KDELR2 RPS21 POLR2F CAPRIN1 PEX2 AHNAK2 ANXA5 RPSA RPS12 AMIGO2 SLIRP SRP19 ENY2 TMEM33 C5orf15 NOP10 MRPL49 CCNC PSAP FAM3C GPX4 HMGA2 HSPA1A ATP6V0E1
HYOU1 SRM CTSC HERPUD1 DNM1L SEC61A1 ACVR1 SERP1 RHOA TNFRSF1A RPL19 SEPTIN2 YPEL5 TDP2 UGCG NELFCD BOLA2 PTTG1IP IER2 ATP6V0D1 SUMO2 SLC2A14 FAM171A1 TMEM158 PPIA
RABAC1 RPS27 ECHS1 RPL28 TUFM PFDN2 NMD3 YWHAQ HADHA SERINC1 TOMM6 CNIH1 TMBIM6 GOLGA7 ORMDL2 SELENOT CSTB CFL1 SLC38A2 CDC23 H1-2 DYNLRB1 PAM GET3 ENSA
S100A11 GOLT1B TAF9 EIF4A1 MMADHC RPLP0 CSNK2B PLIN3 PTMA FXYD5 ARPC1A RPL22 SPCS1 CDK2AP1 DNAJB1 RPL26L1 VIM ACAT1 TPM4 CAPNS1 SPP1 DSTN NT5E APLP2 TCEAL9
SKP1 ATP6V1G1 SARS1 RPS27A TMED10 NPC2 RAC1 GTF2E2 RSL24D1 YRDC PSAT1 ARMCX6 PRR13 GARS1 CCN2 ADIPOR2 TIMM8B EIF1 STC1 TUSC3 TUG1 RAN ARPC5 BASP1 TSC22D1
COX6A1 GMFB FAM32A RAP1B TRAM1 COPS8 CTSA TNFRSF12A SH3GLB1 TAX1BP1 TOMM22 SNHG32 NHP2 ERGIC2 FOSL1 ARL8B LRRC59 BLOC1S5 HIGD1A TUBA1A VTI1B YWHAZ TM9SF2 RBM4 DENR
EIF3H CYCS SAR1B EEF2 PFN2 MTFR1 ARF1 RRS1 ANXA2 GNG11 YBX1 TMSB10 S100A6 HSP90B1 TM4SF1 NPTN PDIA6 CANX DDX47 CD164 AGPAT1 FAM114A1 RPS5 METTL9 ATP5MJ
PTBP1 CXADR FAU PLAU LAMTOR3 SNRNP27 ARL5A TMX1 CCN1 DCTN3 NDUFB5 TFPI2 MIF RPL37 GNG5 CEBPB H2BC12L GNPDA1 ANXA4 H3P6 RNF11 CLIC1 MIR1244-3 UQCR10 EIF4A3
CORO1C GNG12 YARS1 RPL24 LGALS1 GORASP2 RPL36AL AP3S1 RPL31 MAGEB2 PSMB3 PPIB SF3B5 PNRC2 ATF4 SEC31A RPL13A PRDX1 EIF6 AARS1 TUBA1B YWHAB VOPP1 CD63 GOLPH3
PPT1 COPS4 NRAS MFF MANF G3BP2 RND3 TBPL1 TMEM230 ZMPSTE24 TCEA1 RPL41 EMP3 TMEM50B SLC20A1 SNRPD2 CTNNAL1 NEU1 EIF3CL VPS26A ACTB ETF1 ODC1 P4HB SGK1
MAGEA3 RPF1 DSE RTN4 NID2 STRAP ACTG1 AKAP12

Down-regulated or lower (292):
RPL30, LEPROT, RPL13, CUTA, MLLT11, H1-10, CXCL1, NCOA4, PAICS, DAZAP2, MTHFD2, NQO1, NFKBIA, ANKMY2, AXL, KPNA2, CDK5RAP2, CHCHD2, RPS19, PSMB6, CEP55, ANXA2P2, HDHD5, LDHA, ASNS,
ATP5MC3, NUP153, RPL27A, KIF2C, PRMT1, H2AZ2, CLNS1A, PRPF40A, EEF1A2, CDKN3, PIR, PARK7, CXCL8, MCM6, BIRC2, CBX3, CCT7, DLGAP5, ELAVL1, GPX1, WDR82, DPYSL2, MAGEA4, GCLM, NOP53,
ARL6IP1, BBIP1, RPS4X, ERH, CCNB2, MYL6B, NUP155, ATP5F1E, CAPZA1, RFC4, PRR11, TMEM208, YARS2, TYMS, MORF4, RPL9, STUB1, NSMAF, RPS26, PUF60, MRPL3, RRM2, ZNF593, UGP2, GNB1,
TUBA1C, CCL20, CCT2, SQOR, MTHFD2L, CAP1, CCT4, TAF7, STOML2, CCNI, PSMA3, CDC20, MELK, RPL38, SPCS2P4, FIBP, PGAM1, GMNN, FDFT1, UBE2E3, HLA-A, TOMM20, PSMD2, MT1HL1, ATP5F1A,
KIF20A, RPL39, NDUFV1, SSBP1, RLIM, IMPDH2, HSPA5, LAMP1, ATP5PD, FAM111A, GTPBP4, EEF1A1P9, TUBB4B, FTH1P5, GGCT, BANF1, BABAM1, HMGN1, RRN3, SPDL1, ATRAID, TMEM50A, COXFA4, MT1X, RPL10A,
RBMS1, ITGB3BP, SHCBP1, REEP5, ATXN10, SNRPE, HEBP1, IDH1, PSMC5, CALCOCO2, UBE4A, PHB2, RPS3, TMEM14B, GLO1, UQCR11, PSMA6, RPL12, LBR, RPS13, HPF1, COX5B, APOBEC3B, RWDD2B, RTF2,
ISG15, PTGES3, MT1G, DYNLT1, PTTG1, GBE1, NUP37, HLTF, MOB4, ID1, TGFBI, MTHFD1, CYC1, RPL3, RBMX, TRMT112, AIMP2, DDIT4, TMED2, HDDC2, MYL12A, BIRC3, SAE1, MRPL33, COX6B1,
NNMT, PSMA1, HMGB2, CS, CTAG1A, TXNRD1, RPL21, PIH1D1, TMEM9B, NME1-NME2, TUBB3, CXCL5, NOL11, HMGN2, BTBD1, AURKA, RNH1, CMTM6, COPS5, SLC39A6, TMEM14A, VKORC1, MLH1, CCNB1, CTNNB1,
RBX1, TALDO1, OAZ1, QARS, ARFGAP2, RACGAP1, EIF3D, UBE2C, GPI, RUVBL2, NUCLEOLIN, MTX1, GSTP1, HIF1A, MCM7, H4C3, VDAC3, PSMB4, DUT, VDAC2, MT2A, RPL26, XRCC6, DHX15, TMA7,
CBX1, GNG10, DTL, SSR4, CCND1, ATOX1, NDUFA1, SNRPB2, RPA2, RPS8, ATP6V0B, TPT1, MT1H, HMMR, RPL7A, PABPC1, COX5A, DNTTIP2, GINS1, RAI14, ANP32E, CKS2, ID3, RPL36, SNRPG,
RARS1, CSDE1, TM9SF3, MRPL23, TUBB, RPS9, SLC7A11, CIAO2B, PGM1, UQCRQ, MORF4L1, TOMM7, TCERG1, H3-3B, UBA2, GGH, PFDN5, NUSAP1, TRMT5, SNRPD3, CRIP1, ZWINT, TUBB6, BNIP3, PBK,
SEC11A, PRC1, LGALS3, STARD7, RPL15, CXCL2, UQCRH, PCNA, BEX3, TAGLN2, UBE2S, PABPC3, UQCRFS1, KLF10, SLC25A3, KIF18B, VBP1
